Organism: Homo sapiens
Source: Enrichr library RummaGEO DrugPerturbations 2025
Set type: genes differentially expressed after treatment with a drug or compound
Resource: https://rummageo.com/

Up-regulated or higher (1287):
ABCC3, ABI2, ABL2, ABLIM3, ACER3, ACHE, ACOT9, ACP6, ACSF2, ACSL4, ACTN1, ACTR10, ACTR3B, ADAM19, ADCY7, ADCY8, ADGRB2, ADM, ADO, ADORA2B, ADPRH, ADRB2, AFAP1, AFAP1L1, AGAP1,
AGFG1, AGO2, AGPAT4, AHNAK, AHNAK2, AHR, AHSA1, AIFM2, AJUBA, AK1, AK5, AKAP12, AKAP17A, AKIRIN2, AKR1E2, ALCAM, ALDH1A3, ALDH3A1, ALDH5A1, ALDH7A1, AMIGO2, AMMECR1L, AMOTL1, AMOTL2, ANKLE2,
ANKMY2, ANKRD33B, ANKRD40, ANO1, ANO6, ANOS1, ANTXR1, ANTXR2, ANXA1, ANXA10, ANXA11, ANXA2, ANXA3, ANXA5, ANXA7, AP1S3, AP3M1, AP3S1, AP4E1, APCDD1L, APLP2, APOBEC3C, APOL6, APP, ARCN1,
AREG, ARFGAP1, ARHGAP29, ARHGAP31, ARHGEF28, ARHGEF3, ARIH2, ARL4A, ARPC1B, ARPC2, ARPP21, ARRDC2, ASAP1, ASAP2, ASPH, ASXL1, ATAD3B, ATF6, ATG14, ATP2A2, ATP5PO, ATP6V0A2, ATP6V1C1, ATP8B2, ATXN7L3,
AURKA, AZIN1, B2M, B3GALNT1, B3GNT2, B4GALT5, BACE1, BACE2, BAG2, BAG3, BCAR3, BCL11B, BCL2L1, BDNF, BHLHE40, BHLHE41, BIRC2, BLCAP, BMAL2, BNC1, BOD1, BRD1, BRSK1, BTBD7, BTC,
BTN2A1, BUD23, BZW2, C12orf56, C12orf75, C14orf39, C1orf174, C1R, C2CD2, C3orf52, C5, C8orf76, CA5B, CABLES1, CACHD1, CACUL1, CACYBP, CALB1, CALHM3, CALM1, CALU, CAMK2G, CAP1, CAPN2, CARM1,
CASP4, CAV1, CAV2, CBL, CBR3, CBX1, CCBE1, CCDC6, CCDC69, CCDC80, CCDC9B, CCL26, CCN2, CCNA1, CCND1, CCNJ, CCNJL, CCNO, CCNQ, CCNY, CCNYL1, CCRL2, CCT5, CD109, CD24,
CD274, CD302, CD44, CD47, CD55, CD59, CD68, CD99L2, CDA, CDC50B, CDCP1, CDH11, CDH15, CDH19, CDH2, CDIN1, CDK6, CDKL5, CDKN3, CEMIP2, CENPA, CENPL, CEP104, CEP15, CEP170,
CEP85, CERCAM, CERK, CFH, CFL2, CGAS, CHCHD3, CHN1, CHRAC1, CHST11, CHST15, CIART, CISD1, CKS1B, CLASP1, CLCF1, CLDN1, CLIC4, CLINT1, CLIP2, CLMP, CLOCK, CLPTM1, CMSS1, CMTM7,
CMTR1, CNIH1, CNTNAP1, CNTNAP3B, COA7, COL12A1, COL13A1, COL18A1, COL4A2, COL5A1, COL5A2, COL6A1, COL6A2, COL6A3, COLEC12, COMMD3-BMI1, COPA, COPS7B, CORO1C, COTL1, COX11, COX16, COX19, COXFA4L3, CPNE8,
CPOX, CRABP1, CREM, CRIM1, CRISPLD1, CRTAP, CRY1, CSNK2A2, CSTF2T, CTNNBL1, CTNND2, CTPS1, CTSA, CTSC, CTSZ, CUEDC1, CUL2, CUX1, CXCL3, CXCL8, CYP27A1, CYRIB, DAB2, DCAF13, DCAF4,
DCAF5, DCBLD2, DCP1A, DCUN1D3, DDAH1, DDB1, DDX27, DECR1, DENND2A, DENND3, DERL1, DESI2, DIABLO, DKC1, DKK1, DLG5, DMRTA1, DNAJA4, DNAJB1, DNAJB11, DNAJB6, DNAJC9, DNM1, DNPEP, DOCK4,
DOCK5, DPAGT1, DPF2, DPF3, DPP4, DPY19L1, DPYSL2, DPYSL3, DSTN, DSTYK, DTL, DUSP4, DUSP5, DYNC1H1, DYNC1LI1, DYNLL1, DYRK2, DYRK3, DYSF, E2F3, EBNA1BP2, EDEM1, EDIL3, EFNB1, EFTUD2,
EGFR, EHBP1L1, EHD1, EHD4, EIF1AD, EIF1B, EIF2AK2, EIF2D, EIF2S1, EIF3H, EIF4A3, EIF4E3, EIF4EBP2, EIF4G2, ELF4, ELOA, ELOC, EMC1, EMC7, EMP1, EN1, ENO2, ENY2, EPAS1, EPB41L2,
EPB41L3, EPDR1, EPHA2, EPHB6, ERH, ERO1A, ERRFI1, ESYT2, ETNK2, ETS1, ETS2, ETV5, EVA1C, EVC2, EXO1, EXOC8, EXT1, EXT2, EZR, F2R, FABP4, FABP5, FAF2, FAM107B, FAM131B,
FAM171B, FAM20C, FAR2, FARP1, FBLN1, FBN1, FBN2, FCHSD1, FCMR, FERMT1, FERMT2, FEZ2, FGF1, FGF14, FGFR1, FGFR1OP2, FHL2, FICD, FIGN, FIP1L1, FKBP1A, FKBP9, FLNB, FMNL2, FMNL3,
FNDC3B, FOSL2, FRMD6, FSCN1, FST, FSTL1, FTH1, FTSJ3, FUCA2, FUNDC2, FUT4, FUT8, FZD2, FZD8, G0S2, GAB2, GADD45A, GADD45B, GALM, GALNT10, GALNT2, GALNT6, GBE1, GBP1, GBX2,
GCLC, GCLM, GEMIN5, GFOD1, GFPT2, GGA3, GGH, GIGYF2, GJA3, GJD3, GLIPR1, GLRB, GLRX, GNA12, GNA13, GNB1, GNE, GNG11, GNG12, GNG2, GNPNAT1, GOSR2, GPATCH8, GPC1, GPC4,
GPD2, GPN1, GPR153, GPR161, GPR176, GPR4, GPRC5A, GPRC5C, GPX8, GRAMD1B, GRN, GSDMD, GSDME, GSN, GSTM2, GSTP1, H3-3B, HAS3, HAUS2, HBEGF, HCCS, HDAC9, HDGFL3, HEPHL1, HERPUD1,
HIPK2, HIVEP2, HKDC1, HLA-A, HLA-E, HMG20A, HMGA2, HMOX1, HNRNPAB, HP1BP3, HPCAL1, HR, HRNR, HS3ST5, HSP90AB1, HSPA1B, HSPA5, HSPA6, HSPA8, HTATIP2, HTRA1, HYLS1, ICAM1, ICAM5, ICMT,
ID1, ID3, IDH3A, IDH3B, IDS, IFFO2, IFI30, IFIT5, IFRD1, IGF2BP2, IKBIP, IKBKG, IL13RA1, IL13RA2, IL18, IL1B, INAVA, INHBA, INHBB, INPP1, INTS7, IP6K1, IPO5, IQCJ, IQGAP1,
IRAK2, IRF1, IRS1, IRX2, ITGA3, ITGA6, ITGB1, ITGB2, ITGBL1, ITPRIPL2, JAG1, JAK1, JMJD6, JPH2, KANK1, KAT6B, KATNAL2, KCMF1, KCNK1, KCNK15, KCNMA1, KCTD10, KCTD12, KCTD2, KDELR2,
KDELR3, KDM1A, KDM2A, KHDRBS3, KIAA1549, KIAA1549L, KIF17, KIRREL1, KITLG, KLF10, KLF5, KLF6, KLF7, KLHL18, KLHL20, KLHL5, KPNA1, KPNA6, KRCC1, KRT15, KRT19, KRT7, KRT80, KRT83, KRT84,
KRTAP2-3, LAMB1, LAMB3, LAMC2, LAMC3, LAPTM4B, LATS2, LCN2, LDHA, LDHB, LDLRAD3, LGALS3, LHFPL2, LHFPL6, LIF, LIMD2, LINGO2, LMBR1, LMNA, LMO7, LOC102724428, LONP1, LOXL1, LOXL2, LOXL4,
LPGAT1, LRATD1, LRCH1, LRIF1, LRP12, LRRC38, LRRC59, LRRC8C, LRRK1, LSG1, LSM11, LSM12, LTBP1, LUZP1, LXN, LYRM4, MACC1, MAFF, MAFG, MAFK, MAGT1, MAL2, MALL, MAN1A1, MAP1LC3B,
MAP3K14, MAP3K20, MAP3K9, MAP4K4, MAPK13, MAPK1IP1L, MAPKAPK2, MAPKBP1, MAPRE1, MATN2, MAX, MB21D2, MCFD2, MCL1, MDFIC, MED10, MED13L, MED14, MED20, MED21, MED6, METTL13, METTL2A, METTL4, MGAT5,
MGLL, MGST3, MICA, MICAL2, MICB, MIMS1, MISP, MKRN2, MKX, MLKL, MLLT11, MMP14, MMP17, MNAT1, MOB1A, MOK, MOSPD1, MOXD1, MPRIP, MRGBP, MRPL13, MRPS10, MRTO4, MSANTD3, MSH2,
MSN, MSRB3, MST1R, MTCL1, MTDH, MTERF3, MTHFD1, MUC13, MXRA7, MYCBP2, MYEOV, MYL12A, MYL12B, MYL9, MYLK, MYO10, MYO7B, MYOF, NAA50, NABP1, NAT8, NAT9, NAV2, NBAS, NBPF1,
NBPF3, NCAPG, NCEH1, NCF2, NCOA3, NDST2, NDUFA10, NDUFAB1, NEFL, NEMP2, NES, NFE2L3, NID1, NIPA1, NKAPD1, NME2, NMNAT2, NMT1, NMT2, NNT, NOAZFP, NOM1, NOTCH2, NPAS2, NPAS3,
NPTN, NQO1, NR2F1, NR3C1, NRBF2, NRP1, NRP2, NSFL1C, NTN4, NTSR1, NUMB, NUP153, NUP37, NXT1, OAS3, OASL, OAT, OBSL1, OCRL, OLFML2A, OLFML3, OPN3, OR2W3, OSBP2, OSBPL10,
OSBPL3, OSBPL6, OSGIN1, OSMR, OSR1, OXSR1, OXTR, P2RY2, P4HA1, P4HA2, PABIR2, PABPC4L, PACC1, PAFAH1B2, PALLD, PALM2AKAP2, PALM3, PAQR5, PARD3, PARP14, PARVA, PATL1, PAWR, PAX9, PCDHA10,
PCDHA12, PCDHA5, PCDHAC1, PCDHGA5, PCOLCE2, PDCD1LG2, PDCD7, PDE1C, PDIA4, PDIA6, PDLIM1, PDPR, PEAK1, PEAR1, PEG10, PFDN1, PFDN2, PFN2, PGM1, PGM2L1, PGM5, PHF1, PHF13, PHF19, PHLDA1,
PHLDB2, PHTF1, PIGC, PIP4K2A, PIP5K1A, PITPNB, PKIB, PKP1, PKP2, PLAU, PLAUR, PLCD3, PLCE1, PLCL2, PLCXD2, PLEKHA2, PLEKHF2, PLIN4, PLK2, PLOD2, PLP2, PLPBP, PLPP3, PLS3, PLSCR4,
PLXNA2, PM20D2, PNMA1, PNO1, PODNL1, PODXL, POGLUT3, POLR1D, POLR2K, POLR3A, POLR3C, PPARD, PPARG, PPARGC1B, PPIC, PPID, PPIF, PPIL1, PPME1, PPP1R13L, PPP1R15A, PPP1R15B, PPP1R18, PPP2R5E, PPP3CA,
PPP3CB, PPP4R1, PPTC7, PRCP, PRDM4, PRDM8, PRDX5, PREX1, PRICKLE1, PRKAB2, PRKAR1A, PRKCA, PRNP, PRPF31, PRR11, PRRC2C, PRSS23, PRSS3, PRTFDC1, PSEN1, PSMA2, PSMC5, PSMD1, PSMD2, PSPC1,
PSPN, PTDSS1, PTGER2, PTHLH, PTK2, PTP4A2, PTPN14, PTPRK, PXDC1, PXDN, PXMP2, PYDC1, PYGL, QKI, QTRT2, RAB12, RAB34, RABGEF1, RABIF, RAN, RAP1GDS1, RAP2B, RAP2C, RASSF8, RBBP5,
RBFOX2, RBM15, RBM19, RBM28, RBM3, RBM33, RBMS2, RCAN1, RCN1, REEP3, RELT, REPS1, RGL3, RGS19, RGS2, RHEB, RHOA, RHOBTB3, RIN2, RIOX1, RIPK1, RNASE1, RNASE7, RNASEH1, RND3,
RNF114, RNF139, RNF182, RNF216, RNF25, RPIA, RRAS2, RRBP1, RRM2, RRP15, RRP1B, RTF2, RTN4, RTRAF, RUBCN, RUNX1, RUNX3, RUSC2, S100A10, S100A13, S100A14, S100A2, S100A3, S100A5, SAAL1,
SAMD4A, SAMD8, SAMTOR, SAP30BP, SAR1A, SART3, SAV1, SBDS, SCAF4, SCARA3, SCCPDH, SCN8A, SCRN1, SDC2, SDC4, SDE2, SDHAF2, SDHB, SEC14L1, SEC14L3, SEC24C, SEH1L, SEMA7A, SENP5, SEPTIN10,
SERP2, SERPINB1, SERPINB5, SERPINB7, SERPINB8, SERPINE1, SERPINE2, SERPINH1, SERTAD1, SERTAD2, SFPQ, SGCB, SGCE, SGK1, SH2B3, SH3BGRL3, SH3BP5L, SH3GLB1, SH3KBP1, SH3TC2, SHISA3, SIAH2, SIDT1, SIK3, SIM2,
SIPA1L1, SIRPA, SIRPB1, SIX1, SIX4, SLC12A4, SLC15A4, SLC16A9, SLC20A1, SLC23A1, SLC25A21, SLC25A32, SLC2A10, SLC30A6, SLC35B1, SLC35D1, SLC35F2, SLC39A14, SLC39A9, SLC43A3, SLC4A11, SLC6A6, SLC7A5, SLFN11, SLFN13,
SLIT2, SLITRK4, SLPI, SLTM, SMAD3, SMAGP, SMARCA1, SMARCC1, SMARCD1, SMCO2, SMOX, SMURF1, SMURF2, SMYD2, SMYD5, SNAPC1, SND1, SNPH, SNRK, SNRPB2, SNX3, SNX7, SOCS5, SORCS2, SORL1,
SORT1, SOS1, SOWAHC, SOX21, SOX7, SP100, SPAG1, SPAG9, SPART, SPATS2L, SPHK1, SPIRE1, SPOCK1, SPOCK3, SPRED1, SPRED2, SPRED3, SPRING1, SPRY2, SPRY4, SPTAN1, SPTBN1, SPTLC3, SPTSSB, SRGAP1,
SRGN, SRP68, SRXN1, SSR3, ST6GAL2, STARD13, STARD7, STAT6, STC2, STIP1, STK10, STK17A, STK24, STK26, STK38, STX1A, SUGT1, SUMO2, SUPV3L1, SUSD3, SUSD6, SVIL, SWAP70, SYNJ2, SYNM,
SYT14, TACC1, TACSTD2, TAGLN2, TATDN2, TCERG1, TCF15, TCF7L1, TEAD1, TEAD2, TEAD4, TENT4A, TES, TEX10, TEX2, TFAP2C, TFCP2, TFDP1, TFF2, TFG, TFPI2, TGFA, TGFB2, TGFBR2, TGOLN2,
TH, THAP12, THAP2, THBS1, THSD4, TIMM44, TIMP2, TINAGL1, TIPARP, TLK2, TM4SF1, TMC7, TMED7-TICAM2, TMEM131, TMEM156, TMEM185B, TMEM200C, TMEM209, TMEM216, TMEM248, TMEM254, TMEM263, TMEM39A, TMEM43, TMEM50A,
TMEM50B, TMEM64, TMEM70, TMSB4X, TMTC1, TMUB2, TMX1, TNFAIP3, TNFRSF11A, TNFRSF12A, TNFRSF21, TNFSF12, TNNC1, TNPO3, TNS3, TNS4, TP53I3, TPBG, TPD52L2, TPGS1, TPM3, TPM4, TPX2, TRAF3, TRAF6,
TRAM1, TRIB1, TRIM16, TRIM58, TRIM6-TRIM34, TRIM9, TRIO, TRIP10, TRMT6, TRMU, TRNP1, TSC22D1, TSC22D2, TSPAN3, TSPAN5, TSPAN6, TTC28, TTC4, TTI1, TTL, TTLL11, TTPAL, TUBGCP4, TUFT1, TWIST2,
TWSG1, TXNDC5, TXNRD1, TYK2, UBASH3B, UBC, UBE2C, UBE2D3, UBE2QL1, UBE2Z, UBE3C, UBP1, UBR4, UBXN2A, UCK2, UGDH, UGT8, UNC13D, UPP1, URB2, USP12, USP36, UST, UTP18, UTP20,
UXS1, VAMP3, VAPA, VCF1, VCL, VDAC2, VEGFC, VEPH1, VIM, VOPP1, VSIG2, VSIR, VTI1B, WASHC2A, WDR82, WHRN, WLS, WNT3, WNT5A, WNT9A, WSCD1, WWC2, WWTR1, XK, YKT6,
YOD1, YWHAB, YWHAQ, YWHAZ, YY1, ZBTB18, ZBTB2, ZBTB40, ZC3H12C, ZCCHC8, ZFAND2A, ZFAND3, ZFHX4, ZFP91, ZFTA, ZFYVE1, ZFYVE26, ZNF16, ZNF175, ZNF185, ZNF212, ZNF250, ZNF317, ZNF385D, ZNF473,
ZNF496, ZNF532, ZNF664, ZNF672, ZNF699, ZNF706, ZNF707, ZNF800, ZNHIT6, ZPR1, ZSWIM8, ZWINT

Down-regulated or lower (818):
AACS, AADAT, AARS1, AARSD1, ABAT, ABCA2, ABCA7, ABCB6, ABCC4, ABHD2, ABI3, ACACA, ACADSB, ACADVL, ACP3, ACSL1, ACSM1, ACSM3, ACTR1B, ADAM2, ADAMTS1, ADAT1, ADH1C, ADI1, ADRA2A,
AFF3, AGFG2, AGO1, AIF1L, AIG1, AKAP1, AKR1A1, ALDH1B1, ALDH6A1, ALKBH6, ALPK3, AMACR, AMDHD2, AMOT, ANAPC2, ANK3, ANKH, ANP32A, AP1G2, AP1M2, AP3M2, AP3S2, APH1B, APOL2, AREG,
ARFGEF3, ARG2, ARHGAP10, ARHGAP44, ARHGAP6, ARHGEF16, ARHGEF26, ARHGEF39, ARL3, ARL6IP5, ARRB1, ARRB2, ARRDC1, ARSD, ARSG, ARVCF, ASAH1, ASNS, ASS1, ATF4, ATIC, ATOSA, ATP11A, ATP1B1, ATP1B3,
ATP2C2, ATP5F1A, ATP5F1C, ATP6V0A1, ATPAF1, ATPAF2, AUH, B4GALNT4, BBC3, BBS4, BCHE, BCL6, BDH1, BECN1, BEX2, BICDL2, BICRAL, BLMH, BRD3, BRINP3, BSPRY, BTG1, C12orf76, C14orf132, C19orf12,
C1orf21, C1orf210, C1RL, C21orf58, C8orf48, CAB39L, CAMK2N1, CAMSAP1, CAPN13, CAPN9, CARD16, CASC3, CBLN2, CBX5, CCDC125, CCDC134, CCDC57, CCDC78, CCDC88C, CCNB1, CCNB2, CCNI, CCT6B, CD163L1, CD27,
CD9, CDC42BPG, CDCA3, CDHR5, CDK10, CDK19, CDK20, CDPF1, CDYL2, CECR2, CELF6, CELSR2, CENPN, CFAP263, CGN, CGNL1, CHD3, CHDH, CHPT1, CHTF18, CIRBP, CKS2, CLDN7, CLMN, CLSTN1,
CMTM4, CNDP2, CNGB3, CNOT7, CNTNAP4, COBL, COG4, COMT, COQ7, COQ8A, COQ8B, COQ9, CORO2A, CPNE7, CPT2, CRACD, CRACR2B, CREB3L4, CRYL1, CSPG5, CTC1, CTDSPL, CTNNA1, CTPS2, CTSH,
CXADR, CXXC1, CXXC5, CYB5A, CYB5D1, CYB5D2, D2HGDH, DAZAP2, DBR1, DBT, DCAF11, DCAF16, DCAF6, DCP1B, DDB2, DECR2, DEFB132, DEGS1, DENND1C, DGKB, DGKQ, DGLUCY, DHFR, DHRS13, DHRS2,
DHRS7, DIS3L, DOP1B, DRC4, EARS2, ECH1, ECI1, EFCC1, EFL1, EFNA1, EFNA5, EHF, EID1, EIF4B, ELL3, ELMO3, ELOVL7, ENDOD1, ENTPD4, ENTPD5, ENTR1, EPB41L4B, EPHA1, EPHA3, EPHA6,
EPHX2, EPPK1, ERBB2, ERBB3, ERLIN2, ESRP2, ETFA, ETV1, F5, F8A2, F8A3, FA2H, FAF1, FAHD1, FAM120C, FAM162A, FAM234B, FAM86B1, FANCF, FBXL17, FBXO25, FCSK, FDFT1, FECH, FGFR3,
FHOD1, FKBP10, FKBP11, FKBP5, FLYWCH1, FOLH1, FOXA1, FOXO3, FOXRED2, FRAT2, FRY, FYRD1, FZD9, FZR1, GAGE12F, GAGE13, GALNT11, GALNTL6, GALT, GATA2, GATD3, GCAT, GCNT1, GCSH, GDPGP1,
GGCT, GHDC, GJD3, GLB1L2, GLE1, GLS2, GLYAT, GLYATL1, GOLM1, GOLPH3, GPR158, GRB7, GREB1, GRHL2, GRID1, GRK1, GRK3, GRTP1, GSE1, GSR, GSTA1, GTF2H2, GTF2H2C, GTF3C6, GUCY1A1,
GUCY1A2, GYG2, H1-2, HACD3, HADH, HAGHL, HAPSTR1, HAUS5, HDAC6, HDHD5, HEBP2, HEXA, HGD, HIP1, HIRIP3, HLA-DMB, HMG20B, HMGCS2, HNRNPK, HOGA1, HOMER2, HOOK2, HOXB13, HOXC6, HPR,
HPS4, HSD11B2, HSD17B4, HSPA12A, HTR2C, ICA1, IDH1, IDH2, IFT122, IFT38, IGF1, IGF1R, IGF2R, IGSF9B, IL1R1, IMPACT, INSIG1, INTS10, IRF6, IRX3, IRX4, IVD, JAG2, JAKMIP1, KAT2A,
KCNC2, KCND3, KCNN2, KCTD20, KDM5D, KDM6A, KIAA0319L, KIAA0753, KIAA1217, KIAA1671, KIAA1958, KIF22, KLHL1, KMT5C, KRT20, LAMA1, LAMC1, LDAH, LDB2, LDHD, LENG9, LIMCH1, LIN7A, LINGO4, LITAF,
LMBR1L, LMBRD1, LMNB1, LMNTD2, LMX1B, LOC102724560, LONP2, LONRF1, LPAR3, LPCAT3, LRIG1, LRIG3, LRRC23, LRSAM1, LTF, LYNX1, LYPLA1, LYPLAL1, MAGEA1, MAGEA12, MAGEA3, MAGEA4, MAGEA8, MAGEC2, MAGEF1,
MAML3, MAN1B1, MANSC1, MAOA, MAPK12, MAPK4, MARF1, MARVELD2, MAT1A, MB, MCCC1, MCCC2, METAP2, METTL27, MGST2, MICAL1, MID1IP1, MIER2, MIMS2, MINDY3, MIPEP, MKNK2, MLLT6, MLXIPL, MMP15,
MOAP1, MPC2, MPHOSPH6, MPP2, MPP3, MPV17L, MPZL3, MRFAP1, MRPL15, MRPS14, MRPS27, MRRF, MRTFB, MSL3B, MTARC1, MTERF4, MTG1, MYH10, MYO19, MYO6, NAAA, NACA, NAGLU, NAP1L1, NAPRT,
NAT14, NBEAL2, NCAM2, NCAPH, NDN, NDRG2, NDUFS2, NECAB3, NECAP1, NEIL2, NEK9, NEO1, NETO1, NEXMIF, NIPSNAP3A, NIT1, NKD1, NKX3-1, NLGN4X, NLRP2, NLRP4, NOA1, NOLC1, NPDC1, NR2F2,
NREP, NT5DC1, NUDT16, NUDT18, NUDT19, NUDT2, NUMA1, NUP93, NUPR1, NXF2, OCIAD1, ODF2, OR51E1, OR5B2, OSTF1, PACSIN2, PAGE1, PARP10, PAX1, PCCB, PCDHB6, PCED1A, PCK2, PCNA, PCYT2,
PDCD2, PDE9A, PDK3, PDXDC1, PDZK1IP1, PERP, PFKM, PGAP2, PGC, PGM2, PHAF1, PHF12, PHGDH, PHKG2, PICK1, PIGS, PIK3C2B, PIK3R1, PIK3R3, PITPNA, PKDCC, PKNOX2, PLA2G4F, PLA2G6, PLEKHB1,
PLEKHH1, PLEKHH3, PLGRKT, PLPP1, PLPP5, PLPP6, PLXNB3, PMEL, PNMA6A, PODXL2, PPCDC, PPCS, PPFIA2, PPFIBP2, PPIL2, PPM1H, PPM1K, PPP1R7, PPP2R2A, PPP2R2C, PPP3CA, PPP4R4, PRIMPOL, PRKAR2B, PRKCD,
PRKD1, PRMT6, PRMT7, PROC, PROM2, PRPS1L1, PRRT1B, PSAT1, PSD4, PTCH1, PTEN, PTK2B, PTPN18, PTPN3, PTPN6, RAB11A, RAB11FIP1, RAB11FIP4, RAB17, RAB20, RAB25, RAB29, RAB2A, RAB40C, RAB6B,
RAB6C, RABEP2, RAD23B, RAPGEFL1, RASSF3, RBM47, RCCD1, RDH11, REPS2, RETREG1, REXO5, RFK, RFX5, RFX6, RGL2, RGS3, RHOB, RHOT2, RHOU, RHPN2, RINL, RIPOR2, RLN2, RNASEL, RNASET2,
RNF128, RNF220, RORC, RPL17-C18orf32, RPL22L1, RPL26, RPL34, RPS27L, RPS3A, RPS4Y1, RPS6KA2, RPS6KL1, RRAGA, RSAD1, RUVBL1, SACK1F, SACK1G, SARAF, SARM1, SASH1, SCARB2, SCD, SCMH1, SCNN1A, SDSL,
SEC11C, SEL1L3, SELENBP1, SELENOP, SEMA6A, SEPHS2, SEPTIN3, SERF1A, SERINC5, SESN1, SETBP1, SFI1, SFTPA2, SFXN2, SH3BP2, SH3GLB2, SHMT1, SHROOM2, SHROOM3, SHTN1, SIL1, SIPA1L2, SLAIN1, SLC22A10, SLC22A23,
SLC24A1, SLC25A45, SLC26A1, SLC2A12, SLC30A4, SLC31A1, SLC37A4, SLC43A1, SLC44A4, SLC45A3, SLC4A4, SLC9A2, SLITRK3, SLPI, SMARCE1, SMCO4, SMDT1, SMIM14, SMIM20, SNAPC4, SNN, SNRNP25, SNRPN, SNUPN, SOAT2,
SORD, SOWAHB, SP8, SPAG5, SPAG7, SPATA13, SPATA18, SPECC1L, SPG7, SPOCK2, SPRYD4, SPTBN5, SRD5A3, SREBF1, SRR, SRSF8, SSBP3, SSX4, ST13, STAT3, STEAP1, STEAP2, STK39, STX3, SUFU,
SUGP2, SULT2B1, SUMF2, SUOX, SYNRG, SYT4, TAF6L, TAFA4, TANC1, TBC1D30, TBL1Y, TBX3, TC2N, TCEA1, TCEAL8, TCERG1L, TCF25, TDRP, TEDC2, TEF, THEM4, THNSL2, THOP1, THRB, THTPA,
TIMELESS, TK2, TLCD1, TLCD3A, TMEFF2, TMEM125, TMEM134, TMEM144, TMEM175, TMEM80, TMEM8B, TMOD2, TMPRSS11E, TMPRSS2, TMT1A, TMTC4, TNFAIP8, TNFRSF19, TNRC6B, TOX3, TP53, TP53INP1, TP53TG3F, TPD52L1, TPM1,
TRAF4, TRIM36, TRIM49D2, TRIM65, TRIM68, TRPM8, TRPV6, TSPAN1, TSPAN14, TSPYL1, TSPYL4, TSTD1, TTC6, TTR, TUB, TXNIP, TXNRD2, UAP1L1, UBE2E2, UGT2B10, UGT2B11, UGT2B15, UGT2B28, ULBP1, ULK3,
UNC13B, UQCRC2, UQCRFS1, USP18, USP54, UVSSA, VCX, VIPR1, VPS25, VPS35L, VWF, WASHC3, WDR31, WDR41, WDR81, WDR90, WNK2, WWP2, XAGE1A, YBX2, ZBBX, ZBED3, ZBTB42, ZFHX3, ZHX2,
ZMYND15, ZMYND8, ZNF223, ZNF229, ZNF232, ZNF253, ZNF32, ZNF501, ZNF512B, ZNF582, ZNF595, ZNF648, ZNF714, ZNF737, ZNF747, ZNF829, ZSCAN18, ZSWIM7

Gene set: GSE48812 9 V 1 SULFORAPHANE HUMAN
Study: GSE48812
